Organism: Homo sapiens
Source: Enrichr library Diabetes Perturbations GEO 2022
Set type: genes differentially expressed in disease samples or models against controls
Resource: https://appyters.maayanlab.cloud/#/Gene_Expression_T2D_Signatures

Up-regulated or higher (166):
SLPI, MRGPRF, SOX14, TUBB1, GIMAP4, FABP1, TIGIT, CDC50B, APOB, ESCO2, CALCOCO2, PTH2, GDF1, LY6K, ALPI, SACK1G, SPC24, IL23A, INSL5, APOC2, NUP210L, CCL4, BDKRB1, PRL, SOST,
HSF2BP, GNAT1, SLC6A3, ERICH4, KNCN, HSD17B1, TGM5, SIX3, GPRC5D, PIK3C2G, SOHLH1, FAT2, HGF, B3GNT4, GABRD, EMX2, IGFLR1, L1TD1, SPACA1, KLK10, MYH3, TCF15, ATP2A1, PCP2, DEPDC1B,
CLEC10A, GABRA6, HOXD8, TTC22, LTBP2, APOA1, PF4, TMC8, SYCP1, MUCL1, CDHR5, EFCAB9, SPINK13, HOXB7, SEC14L4, ACOXL, LTF, NUGGC, KRT27, HOXA7, CBLN3, FBP1, MYBPC3, ZG16, TFEC,
GPR132, MYBPC1, DMC1, TREML2, HOXB8, NEUROG2, SP5, CNR2, LPAR5, PCDHA8, SSTR5, KRT12, TBR1, TNFRSF17, DAPL1, UCN3, TTC6, FCGBP, CD79B, PMP2, APOC4, GABRR1, RAD51B, S100A8, EN2,
FAM167B, KIF15, CSF2RB, SAP25, NRK, SBK2, DUOX1, NRGN, P2RX1, BARHL2, TNNC2, ANKRD63, CD300LB, ANKRD61, PPP1R17, NANP, CPLX3, FOXS1, TRIM72, RAB44, CABP2, SRY, CACNA1F, CARTPT, LKAAEAR1,
SVEP1, PYHIN1, LHX9, CYP2R1, LRRD1, SLC5A1, ITPKA, KRT20, NPC1L1, UCN, TFF3, PIGR, TMOD4, ALOX15, MSS51, SERINC4, TCF7L2, IL33R, FABP2, APOA4, NKX3-1, IGFBPL1, TMEM40, MTNR1A, SPINK1,
FOXA1, FCMR, ADORA3, FUT7, MARCO, POU4F3, TFAP2D, TSSK4, GCGR, IL12RB2, TRIB3, C2CD4D, MISP, FMO4, LAT2, PLEKHS1

Down-regulated or lower (169):
AADAT, ABO, ACKR2, ACSM4, AGER, ALPK2, ANGPTL4, AQP1, ARHGAP28, ARHGAP8, ART4, ASB15, ASCL3, B4GALNT3, BHLHA15, BMP8A, BPIFB4, CBLC, CCDC33, CD101, CDCA2, CDCP2, CDKN2A, CDRT4, CFI,
CIMAP3, CLDN1, CLDN2, CLDN9, CLEC18A, CLIC6, CLNK, COL6A5, COL8A2, COX6A2, CPA5, CXCL3, CYP24A1, DMRTA1, DNMT3L, DPEP2, DRC7, DTHD1, EFHB, EQTN, F5, FAM24A, FAP, FBXL22, FETUB,
FGR, FOLR1, FOXC2, FOXN1, FPR2, GATA4, GFRA3, GLIPR1L1, GNGT1, GOT1L1, GPX6, HAAO, HORMAD2, IGFN1, IL12RB1, IL13RA2, IL31RA, IL7, IRF4, ITGB7, ITIH4, KBTBD13, KCNE2, KCNH4, KCNJ13,
KCNV2, KIF20B, KL, KLK7, KLRK1, KRT15, KRT18, KRT33A, LBX2, LGALS7, LGSN, LIN28A, LMNTD2, LMX1A, LRRC36, LYPD4, MASP2, MAT1A, MFRP, MS4A4A, MYBPH, MYH8, MYOM2, NFKBID, NHERF4,
NMUR1, NR1H4, OTOP3, PARPBP, PKP1, PLA2G2C, PLEKHG6, PLIN4, PLSCR5, PMEL, PON1, PPBP, PPEF2, PPP1R42, PRODH2, PROP1, PRR29, PRR32, PRSS22, PRSS33, PTPRQ, PYY, RBM47, RGS13, RIBC2,
SACK1D, SERPINB5, SGK1, SH2D7, SIGLEC1, SIX1, SIX6, SLC16A8, SLC2A2, SLC35G3, SLC45A2, SLC4A5, SLC5A10, SLC67A1, SMIM22, SOSTDC1, SOX30, SPAG17, SPATA19, SPO11, STEAP1, STMND1, TC2N, THAP8, TJP3,
TKTL2, TMEM233, TRAPPC3L, TREM1, TRIM43B, TSPAN1, TTLL6, TTR, TULP1, UGT2A2, ULBP1, USP51, VAX2, VSIG1, WDR72, WDR86, WFDC2, WFIKKN2, ZC3H12D

Set: GSE149468 Fasting-22Hrs Mm Brainstem
Study: GSE149468
